# GSE205729,GSE205731 2 V 0 TAZEMETOSTAT HUMAN

Organism: Homo sapiens
Source: Enrichr library RummaGEO DrugPerturbations 2025
Set type: genes differentially expressed after treatment with a drug or compound
Resource: https://rummageo.com/

Up-regulated or higher (505):
CREB3L2, DMBT1, MAST4, KRT23, HDAC9, GDAP1, CEACAM1, KBTBD11, VPS41, TSPAN5, RASSF6, GNG4, UAP1L1, RGS2, INPP4B, DHRS7, ZNF641, CGNL1, CYBRD1, P4HA2, ATP7A, SPANXA2, ZNF462, MCTP1, SLFN5,
HLA-A, RAB29, ADAM19, ALDH3B2, SIMC1, PCDH10, FAR2, A2M, DOCK11, CTSL, FAM171A1, CSF1, PRUNE2, GRB10, CLCN3, ST6GAL1, KHDRBS3, ADM, HLA-B, MAP1B, SLC16A2, ANK2, GLUL, ARMCX2, BLVRB,
ENPP1, PSMB8, VOPP1, GOLGA8K, TMEM164, GPR176, L3MBTL4, ARMCX1, DPYSL3, RGS5, HS6ST3, ATP2B4, RSPO3, GNAL, USP17L2, TNIK, NEDD9, EFNA5, STARD3NL, SSX1, NPTX2, ITPRID2, LDLRAD4, LPIN2, KLK6,
SPATS2L, GLIPR2, BASP1, PLXDC2, EPDR1, SFXN3, ZCCHC18, ZNF705D, CCDC169-SOHLH2, ATP12A, TPPP, MYO10, SERINC5, CBFA2T3, RNF152, CALB2, CARD6, NPTXR, SLC9A9, LTBP3, SRRM3, TGM5, DAB2, SMIM29, TNFRSF11A,
GAD1, CP, BTN3A2, MEGF10, FYB1, L3MBTL3, HRK, ICAM1, SGPL1, TMPRSS4, SLC30A3, FN1, CASP4, PCDHB8, HHAT, ALDH3A1, TMC5, PLEKHH2, IDS, IFIT2, ALOX5, HBE1, TCEAL8, FRY, CHST9,
CALHM5, ALDH1A3, FLT3, ESM1, LPL, PLEKHA5, VSTM2A, DOCK8, ZNF185, DPYSL5, PARP4, TLR4, P3H2, AGMO, PPP2R2C, STON2, SLC37A2, LRRIQ3, NCAM1, STS, CLU, NEO1, TRABD2A, PASD1, SAMD9,
PNLIPRP3, AGPAT4, MMP1, LRP1B, NRN1, ACSS3, IFI16, PLPP3, ST6GALNAC2, SH3BGRL2, MEIS3, RAB3IL1, B4GALT1, GLB1L2, FOXO3, SNCA, TMEM132E, L1CAM, RHOU, CYP4X1, MAF, QPCT, IRAG2, MAGEA11, METAP2,
GRAMD1B, KCNMB4, HSPA12A, BEND7, RHOBTB1, CHST1, SMOC2, CTSH, CACNA2D2, RAB31, OSBPL10, RAI2, PBX1, TNNT1, MUC3B, DCHS2, AHNAK2, ARFGEF3, ELMO1, RAB9B, MMP3, CACHD1, VWA5A, WIPI1, DEPP1,
SYTL5, EPHX2, ARMCX3, TUBA1A, LPAR3, GULP1, EPB41L1, PDE4A, ACSS1, LUM, ANOS1, WFS1, FTH1, TCF12, KIF26B, TSC22D1, PLEKHG1, VTCN1, TMPRSS11E, PTAFR, DSE, MAP2K6, FTCDNL1, RASGRF1, TMEM185A,
APMAP, DNER, KLK5, TLR5, CDKL5, SLC15A2, CYP2U1, PTPRR, CAMK4, ELOVL6, PLAU, PCDHA3, UBE2E2, ST3GAL5, TCN1, TGFBI, WFDC2, CXCR4, NIPAL4, TENM3, PIP5K1B, LAMC2, CEP126, CCDC3, ATP10D,
TWIST1, CYP1A1, SCN3B, PINK1, ZDBF2, ACSL1, OSBPL6, BMP7, RUNX2, MUC20, TRAK2, SYPL2, CDH2, ZNF521, CHST8, DLX5, EPHB2, SLC27A6, DIRAS1, ESRRG, MAGEA1, PRLR, JAKMIP2, GAGE12G, PSG5,
TMX4, HLA-C, LYPD1, TMEM200C, CYP4Z1, TMEM86A, VIM, FXYD6-FXYD2, NRCAM, SATB2, TSHZ2, EPB41L4A, PROS1, CLIC5, MYO16, AGTR1, EXT2, COL12A1, MTURN, GPM6A, IL1R1, GPR63, CPVL, FBXO32, RAG1,
NLRP7, TSC22D3, TNFSF9, PCDH7, ANKRD30A, SYK, GPRC5C, CHN1, LEMD1, GPNMB, FAT3, PDGFD, OLFML3, GBP2, LIFR, SBSN, SPANXB1, STX3, PLCB1, CDON, CEBPA, COL4A4, SORBS2, VAT1, KCNS3,
CASP14, CDPF1, SAMD12, MYO5A, PRKCQ, TUBB2B, MARK1, MAP4K4, SLC30A2, SEL1L3, ACVR1, PDE1A, FZD8, ENPEP, WLS, SMARCD3, CYRIA, MYEF2, COCH, DYNC2H1, TMEM150C, PDK4, PRIMA1, RNF157, PDE8B,
GNAO1, C14orf132, RADX, SLC9A2, MOCS1, MEF2C, SPMIP4, HEG1, C3orf70, PDGFRA, AMOTL1, CHRM3, RHOBTB3, APCDD1, GJB2, MXRA7, ZDHHC2, CNTNAP2, CHCHD7, PPARGC1A, SNAI2, GPRC5A, SYTL4, NR3C2, CALB1,
EDIL3, PLCL1, MPZ, HLA-DRA, KRT15, COL5A3, MB, SGPP2, SAMD11, CHST10, SPTLC3, NIBAN1, BMF, BACE2, RNF144A, MYCBP2, CYP27A1, RAD21L1, MKX, TG, NAV2, KALRN, MMP12, TTC21B, MRC1,
ATP8B1, MMP13, DLC1, PLA2G4A, GJA1, FGFR2, TRIM36, LAMB3, ANXA6, PCDHAC1, KCNQ5, GAGE12F, ABCC4, EDN2, TCEAL9, TIMP2, FMNL3, COL4A2, COL4A1, TBX3, IL1RN, CDA, FOXO1, RAP1GAP, KCNQ1,
PNMA6A, POPDC1, SOX2, PRG2, ADGRB2, LPIN1, PRKCD, HTRA1, RRAGD, CTSV, ADGRG2, MECOM, TBC1D8B, AIM2, LZTS1, CPPED1, HMCN1, SATB1, OLFM2, WWC2, SEC14L2, AOC1, PLAG1, CHGA, CALHM6,
MSRA, OLFML2A, RYR2, CCN3, HTR3A, HLA-E, SERPINA1, DEFB1, SYTL2, SLITRK1, UST, ADAMTS15, STK39, LINGO1, TF, PROX1, ZNF704, LMO2, NOTCH2, DDIT4L, BTG2, CERS6, CALML5, AKT3, DHRS3,
SLC2A12, HLA-F, FYN, MYCL, CASP1, PTGES, SLC2A13, PPM1H, TCHHL1, JHY, HPGD, FAM107B, ZFHX3, EPHB6, SDCBP, BHLHE41, RFPL4AL1, NR2F1, ABLIM1, METRNL, TSPAN8, XYLT1, RET, HSPB8, CSRP2,
MCC, RIMBP2, KLK8, SORL1, GCNT1

Down-regulated or lower (1127):
AADAC, AARD, ABCE1, ABCF2, ABI2, ACLY, ACOT7, ADISSP, ADORA2B, ADPRS, AFG2A, AHCTF1, AHCY, AHSA1, AIFM1, AIMP2, AIRIM, AK2, AK5, AK6, ALDH1B1, ALG3, ALG8, ALKBH2, ALYREF,
ANAPC16, ANAPC7, ANKRD27, ANKRD39, ANKRD54, ANP32B, ANP32E, ANPEP, AP1S3, AP2S1, APOBEC3B, APOO, APRT, ARGLU1, ARHGAP45, ARL4A, ARL4C, ARMC6, ARPC5L, ART3, ASF1B, ATAD5, ATP5F1C, ATP5IF1, ATP5MC1,
ATP5MC2, ATP5MF, ATP5PD, ATP6V0A2, ATP6V1B1, AUNIP, AURKA, AURKAIP1, AURKB, BANF1, BAZ1A, BBOX1, BCAP31, BCAT2, BCCIP, BCL2L12, BCLAF1, BDH1, BDP1, BIN2, BNIP3, BOLA2-SMG1P6, BOLA3, BRD7, BRI3BP,
BRIX1, BRMS1L, BRWD1, BTF3L4, BTN3A3, BUD23, BUD31, BYSL, BZW2, C11orf98, C12orf57, C1orf35, C1QBP, C6orf136, C9orf78, CACNA1A, CACYBP, CALD1, CARD19, CBY1, CCDC137, CCDC138, CCDC18, CCDC28B, CCDC43,
CCDC59, CCDC66, CCDC85B, CCDC86, CCL22, CCNA2, CCNB1, CCNB2, CCNI, CCNL1, CCR1, CCR3, CCSAP, CCT3, CCT5, CCT6A, CCT7, CD84, CDC123, CDC25A, CDC6, CDCA3, CDCA4, CDCA7, CDK1,
CDK3, CDK7, CDKN2A, CDRT4, CEACAM19, CEBPB, CELF4, CENATAC, CENPE, CENPF, CENPK, CENPL, CENPM, CENPV, CEP20, CERS2, CES1, CFAP119, CFAP20, CFAP298, CHAC2, CHAF1A, CHCHD1, CHCHD2, CHEK2,
CIAO1, CIAO2A, CITED4, CKS1B, CKS2, CLCC1, CLDN3, CLMB, CLPB, CLPP, CLSPN, CMC2, CMSS1, CNIH1, CNIH4, CNN2, CNOT9, COA1, COA4, COA7, COQ2, COQ4, CORO1A, COX18, COX5A,
CPT2, CRIP2, CRLF3, CRPPA, CSE1L, CSTF3, CWC15, CWC25, CWF19L1, CYB5A, CYB5B, CYP20A1, DAZAP1, DBF4, DCAF13, DCAF15, DDA1, DDX10, DDX18, DDX28, DDX39A, DDX46, DDX49, DDX5, DDX56,
DEGS1, DELE1, DENND2D, DENR, DESI2, DFFA, DGKE, DHFR, DHRS11, DHTKD1, DHX33, DHX9, DKC1, DLAT, DMPK, DNA2, DNAAF5, DNAJA1, DNAJB6, DNAJC2, DNAJC5, DNAJC6, DNAJC7, DNAJC9, DNLZ,
DNM1L, DPF1, DPH7, DPM1, DSCC1, DTL, DUS1L, DUS4L-BCAP29, DUSP4, DYNLL1, E2F1, EARS2, EBNA1BP2, EBPL, ECH1, ECHS1, ECI1, EEF1B2, EFEMP1, EFHD1, EIF2AK1, EIF2B1, EIF2S3, EIF3C, EIF3J,
EIF4A1, EIF4A3, EIF4E2, EIF5AL1, EIF5B, EIF6, ELAVL1, EMC6, EMC8, EMC9, EME2, EMP2, ENC1, ENDOG, ENO1, ENOSF1, ENTPD1, ENTR1, EPHX1, ERH, ERICH6B, ERP29, ERRFI1, ETV4, EVA1A,
EXOSC3, EXOSC5, EXOSC6, EXOSC7, EXOSC9, F3, FAAP24, FAM156A, FAM177A1, FASTKD3, FASTKD4, FASTKD5, FAU, FBL, FBXL6, FBXO22, FGF13, FGFBP1, FJX1, FLVCR1, FMC1-LUC7L2, FOXRED1, FRMD3, FUBP1, FUS,
FXYD5, G3BP1, GABPB1, GABRP, GADD45B, GAPDH, GAS1, GATD3, GCAT, GDPD3, GEMIN5, GEMIN6, GEMIN7, GFM2, GFOD1, GIMAP8, GINS1, GINS2, GINS4, GJA5, GLRX3, GLRX5, GLS2, GMNN, GNL3,
GOT2, GPATCH4, GPR75-ASB3, GPT2, GPX1, GPX4, GRAMD2B, GREP1, GRID1, GRPEL1, GRSF1, GTF2A2, GTF3C6, GTPBP3, GTPBP4, GUCY1B1, H2AC21, H2AX, H2AZ2, HADHB, HARS1, HAUS7, HAUS8, HES4, HGH1,
HIGD2A, HINT1, HLTF, HMBS, HMGB2, HMGCS1, HNMT, HNRNPA1, HNRNPA2B1, HNRNPA3, HNRNPAB, HNRNPC, HNRNPD, HNRNPDL, HNRNPH3, HNRNPK, HNRNPL, HNRNPR, HNRNPU, HNRNPUL2, HSD17B10, HSD17B2, HSP90AB1, HSPA9, HSPD1,
HSPE1, HYLS1, IARS2, ICAM3, ID4, IER3, IFITM1, IFNGR1, IFRD2, IGFBP4, IGFBP5, IGFL4, IGSF23, IKBIP, IL15RA, IL20RA, IL22RA2, IL27RA, IMMT, IMP4, IRX5, IRX6, ISOC2, ISY1-RAB43, ISYNA1,
JADE1, JPT1, JTB, KARS1, KCNN4, KCTD1, KCTD9, KDR, KHDC4, KIAA2013, KIF15, KIF20B, KIF22, KLHDC10, KLRF2, KLRG2, KNOP1, KNSTRN, KPNA2, KPNA6, KPNB1, KRT14, KRT5, KRT7, KRT9,
L2HGDH, LACTB, LAMA4, LARP1B, LARS2, LDHA, LDHD, LEO1, LIAS, LIN9, LIX1L, LMNB1, LRR1, LRRC55, LRRC59, LSM1, LSM12, LSM14A, LSM2, LSM3, LSM4, LSM5, LSM6, LSM7, LTV1,
LUC7L, LY6E, LYAR, LYSMD2, MACROD1, MAD2L1, MAGEB1, MAGEB4, MAGOHB, MAK16, MALT1, MAP3K20, MCCC2, MCM10, MCRIP2, MED17, MEMO1, MESP1, MEST, METTL1, METTL15, METTL21A, METTL8, MFSD12, MIIP,
MIS18A, MISP3, MIX23, MLXIPL, MMP12, MND1, MORN3, MPHOSPH6, MPV17L, MPV17L2, MRFAP1, MRGBP, MRM1, MRM2, MRPL1, MRPL11, MRPL12, MRPL13, MRPL14, MRPL15, MRPL16, MRPL18, MRPL19, MRPL21, MRPL24,
MRPL30, MRPL34, MRPL35, MRPL37, MRPL38, MRPL4, MRPL40, MRPL44, MRPL47, MRPL48, MRPL49, MRPL50, MRPL51, MRPL58, MRPL9, MRPS15, MRPS17, MRPS18B, MRPS2, MRPS23, MRPS24, MRPS26, MRPS31, MRPS34, MRPS35,
MRPS5, MRPS6, MRPS7, MRS2, MRTO4, MTARC1, MTCL1, MTFR2, MTHFD2, MTRFR, MUCL1, MXD1, MYC, MYEOV, MZT1, MZT2A, MZT2B, NAA10, NAA15, NAA16, NASP, NAT8, NCAPH, NCBP2, NDUFA13,
NDUFA2, NDUFAB1, NDUFAF1, NDUFAF2, NDUFAF4, NDUFAF7, NDUFAF8, NDUFB9, NDUFS3, NDUFS5, NDUFS6, NDUFS8, NEURL3, NFIB, NFKBIZ, NFS1, NFYB, NGDN, NHERF2, NIF3L1, NIFK, NIP7, NKAPD1, NKRF, NME1,
NME2, NME3, NOB1, NOL12, NOL7, NOLC1, NOM1, NOP16, NOP56, NOP58, NOPCHAP1, NPM1, NPM3, NPR2, NR2C2AP, NSA2, NSMCE4A, NSUN2, NSUN5, NT5C, NUDC, NUDT15, NUDT5, NUP107, NUP43,
NUP93, NUSAP1, NUTF2, OAZ1, OGFOD1, OIP5, OR11A1, ORC6, ORMDL1, OSBP2, OXNAD1, P4HA1, PA2G4, PABPC4, PACC1, PAICS, PAM16, PARK7, PARL, PAXBP1, PAXX, PCBP1, PCBP2, PCCB, PCDHB11,
PCED1B, PCNA, PDCD2L, PDCD5, PDCD6, PDCD7, PDE12, PDGFB, PDHA1, PDHB, PDHX, PDPK1, PDXP, PEBP1, PEMT, PFDN1, PFDN2, PFDN6, PFN1, PGAM4, PGAM5, PGLS, PGP, PHAX, PHB2,
PHF5A, PHKG2, PHLDA2, PI3, PIGW, PITHD1, PITX1, PLK2, PLOD1, PM20D2, PMPCA, PMS2, PNISR, PNN, PNO1, PNPT1, POLE3, POLR1B, POLR1D, POLR1H, POLR2C, POLR2F, POLR2G, POLR2H, POLR2I,
POLR2L, POLR3G, POLR3K, POP7, PPA2, PPAN-P2RY11, PPIA, PPIF, PPIH, PPIL1, PPM1G, PPME1, PPP1R1B, PPP1R35, PPP4R3A, PPP6C, PRDX1, PRDX2, PRDX3, PRDX5, PRELID1, PRMT1, PRORP, PRPF31, PRPF38A,
PRPF38B, PRPF40A, PRR11, PRR3, PRR7, PRRC2C, PSAT1, PSIP1, PSMB2, PSMB7, PSMC1, PSMC3IP, PSMD12, PSMD13, PSMD14, PSME1, PSME2, PSMG1, PSMG3, PSMG4, PSPH, PTCD3, PTGES3, PTPN11, PTPN2,
PTRH2, PTS, PTTG1, PUM3, PUS1, PUS7, PVR, PWP2, PYCR1, PYCR2, QPCTL, QTRT1, RABGGTB, RACK1, RAD21, RAD51C, RAN, RANBP1, RAP2B, RAPGEFL1, RASSF10, RBM15, RBM17, RBM25, RBM26,
RBM34, RBM39, RBM8A, RBMX, RCAN1, RCC1, RFC3, RFC5, RHNO1, RHOV, RIOK1, RNASEH1, RNASEH2A, RNF114, RNPEP, RNPS1, RPA3, RPL11, RPL12, RPL13A, RPL14, RPL15, RPL17-C18orf32, RPL18, RPL18A,
RPL19, RPL21, RPL22, RPL22L1, RPL23, RPL23A, RPL26, RPL26L1, RPL27, RPL27A, RPL28, RPL29, RPL3, RPL30, RPL32, RPL35, RPL35A, RPL36, RPL36AL, RPL37, RPL37A, RPL39, RPL4, RPL5, RPL6,
RPL7A, RPL7L1, RPL8, RPL9, RPLP1, RPLP2, RPN1, RPP14, RPP40, RPS10, RPS11, RPS13, RPS14, RPS15, RPS15A, RPS16, RPS17, RPS18, RPS19, RPS21, RPS23, RPS24, RPS25, RPS27, RPS27A,
RPS29, RPS3, RPS4X, RPS5, RPS6, RPS6KA5, RPS7, RPS8, RPS9, RPSA, RRM2, RRN3, RRP15, RRP1B, RRP36, RRS1, RSKR, RSL1D1, RSL24D1, RSPH10B2, RSRC2, RUMY1, RUMY3, RUNDC1, RUNX3,
RUVBL1, RUVBL2, S100A10, S100A2, S100A3, S100A4, SAA2, SAC3D1, SAMD1, SASS6, SCAF4, SCD5, SCO1, SDF2L1, SDHB, SEC11A, SEH1L, SELENOS, SEPTIN6, SERBP1, SET, SETD6, SF3A3, SFPQ, SFT2D2,
SFXN4, SH2B2, SH3TC2, SHMT1, SHMT2, SIVA1, SKA2, SKA3, SLBP, SLC12A3, SLC17A4, SLC19A1, SLC1A3, SLC25A17, SLC25A19, SLC25A2, SLC25A28, SLC25A33, SLC27A3, SLC2A4RG, SLC30A5, SLC35E3, SLC39A4, SLC45A3, SLC6A14,
SLC7A2, SLC7A8, SLIRP, SLTM, SLURP2, SMC4, SMNDC1, SNAPC1, SNRNP70, SNRPA, SNRPA1, SNRPB, SNRPC, SNRPD2, SNRPD3, SNRPE, SNRPF, SNRPG, SNTB2, SNU13, SOAT2, SOD2, SOSTDC1, SPAG7, SPC24,
SPCS1, SPCS2, SPRY2, SPTSSB, SRMS, SRPK1, SRRM1, SRSF1, SRSF10, SRSF11, SRSF2, SRSF3, SRSF4, SRSF5, SRSF7, SRSF9, SSB, SSBP1, SSU72, ST8SIA1, STC1, STIP1, STOM, STOML2, STX6,
SUCLA2, SUDS3, SULT1A3, SULT2B1, SUPV3L1, SURF2, SUSD2, SYN3, SYNCRIP, TAF12, TAF15, TAF1D, TAF4B, TAF5, TAMM41, TANK, TAOK3, TARDBP, TAS2R30, TCERG1, TCL1A, TCOF1, TDG, TFAM, TFAP2C,
TFAP2E, TFAP4, TGDS, TGIF1, THAP4, THBS1, THEM4, TIGD1, TIMCC, TIMM10, TIMM17A, TIMM21, TIMM44, TIMM50, TIMM8A, TIMM8B, TIMM9, TIMP3, TKT, TMA7, TMEM138, TMEM165, TMEM170A, TMEM183A, TMEM39B,
TMEM45A, TMPO, TMPRSS4, TMPRSS9, TNFRSF6B, TNPO2, TOMM20, TOMM22, TOMM34, TOMM40, TOMM5, TOMM6, TOP1, TOP1MT, TOP2A, TP53RK, TPM1, TRA2A, TRA2B, TRAP1, TRAPPC3, TRIB3, TRIM47, TRIP10, TRIP13,
TRIR, TRMT10C, TRMT112, TRMT6, TRMU, TRUB2, TSEN34, TSFM, TSR1, TSTD1, TTC13, TTC9C, TUBB, TUBB4B, TUBD1, TUFM, TWIST2, TXLNG, TXNRD1, TYMS, U2AF1, U2SURP, UBA52, UBB, UBE2C,
UBE2D2, UBE2F, UBE2K, UBE2N, UBE2S, UBE2T, UBP1, UBXN2A, UCHL5, UCK2, UFD1, UHRF1, UNG, UPF3A, UQCC3, UQCC6, UQCRH, UTP11, UTP23, UTP3, UTP4, UXT, VCPKMT, VDAC1, VDAC2,
VDR, VGLL1, WDR12, WDR3, WDR4, WDR43, WDR74, WDR77, WDR83, WDR83OS, WRNIP1, WWTR1, XPNPEP3, XPOT, YAF2, YARS2, YBX1, YDJC, YRDC, YWHAG, ZC3H14, ZCCHC17, ZCCHC8, ZFP42, ZFP82,
ZIC2, ZMYND19, ZNF207, ZNF273, ZNF296, ZNF326, ZNF367, ZNF404, ZNF431, ZNF443, ZNF511, ZNF595, ZNF66, ZNF695, ZNF714, ZNF726, ZNF738, ZNF77, ZNF793, ZNF799, ZNG1C, ZNHIT2, ZNHIT6, ZNRD2, ZPR1,
ZWILCH, ZWINT

Study: GSE205729, GSE205731
